Organism: Homo sapiens
Source: Enrichr library LINCS L1000 Chem Pert
Set type: genes differentially expressed after treatment with a drug or compound
Resource: https://clue.io/

Up-regulated or higher (177):
A2M, ABCG1, ABCG2, ABHD3, AIM2, ANKRD10, ANKRD12, ATF3, ATP6V1C1, BAG3, BAMBI, BCL6, BLNK, BMP2, BRD2, BTG1, BTG2, C5AR1, CA2, CCNL1, CD14, CD55, CD8A, CD9, CDC25A,
CDK5R1, CDKN1A, CEACAM6, CEBPB, CGA, CHIC2, CITED2, CLEC3B, COL3A1, CTH, CXCL13, DDIT3, DDIT4, DNAJA1, DNAJB1, DNAJB4, DNAJB9, DUSP1, DUSP4, DUSP6, EFNA1, EGR1, ELANE, EMP1, EPCAM,
ETNPPL, FCER1G, FOS, GABARAPL1, GADD45A, GADD45B, GAL, GATA3, GEM, GFPT1, GTF2B, H1-2, H2BC8, HECA, HERPUD1, HES1, HGF, HMOX1, HSP90AB1, HSP90B1, HSPA1A, HSPA4L, HSPA6, HSPA8, HSPB8,
HSPD1, HSPH1, ICAM3, ID1, ID2, IFRD1, IGHM, IGKC, IGKV1-5, IGKV4-1, IGL, IGLJ3, IRS2, ITM2A, KLF4, KLHL21, KLHL24, KRT18, LEF1, LGALS3, MAFB, MAFF, MAOA, MAP1LC3B, MIR22HG,
MSX1, MT1E, MT1F, MT1G, MT1H, MT1M, MT1X, MTSS1, MXI1, MYLIP, NDRG1, NEDD4L, NELL2, NET1, NPC1, NR4A2, NR4A3, NUPR1, OSER1, OSR2, PCDH17, PDIA3, PELI1, PMAIP1, PMP22,
POLG2, PPP1R15A, PRKAR2B, PRKCB, RAB6A, RAD23B, RB1CC1, RGS16, RGS2, RIOK3, RMND5A, RNMT, RSRC2, RUBCNL, S100P, SAT1, SDC4, SERINC1, SERINC5, SERPINF1, SERPING1, SERPINI1, SFTPB, SLC1A4, SLC2A3,
SLC38A2, SMIM7, SPARCL1, SPINK1, SPP1, SQSTM1, SST, ST3GAL6, SULT1A1, TENT5A, THBD, TOB1, TOP1, TPSB2, TRBC1, TRIB1, TRIM36, TSPAN13, TXNL4B, TXNRD1, UPP1, VEGFA, XBP1, XCL1, ZFP36,
ZNF274, ZNF331

Down-regulated or lower (85):
IPO4 PNMA2 KYAT3 LAMC1 KANK1 DPYSL3 RRAGA NDN TIMM9 NNT EFEMP1 CDH2 AREG TRIM22 ARMCX1 IKBKE CLIC4 SOX11 RPS4Y1 SFRP1 AHNAK2 TPM1 CDK1 GSDME CD59
SMAD3 CXCL12 NAT1 CALD1 POLE2 DLD CYP1B1 BLVRA LOXL1 MYH10 MAD2L1 NREP GGH TACSTD2 CCNB2 RHOBTB1 PGM1 NFIB CCL2 AKR7A2 SLC5A6 SUV39H1 PCLAF TFPI2 MCM3
COL4A5 UCHL1 GATM RRS1 LGALS3BP SPARC AKR1B1 IGF1R ENOSF1 IGFBP3 TUBB PEG10 LRIG1 LSM6 EGFR ADO MAP1B ALCAM LDHB TYMS CCNG1 RRM2 CDK4 DLGAP5 CA12
PLAT GLI2 IMP3 PDHB KRT7 TNS3 CRIP2 NFKBIA TIMM13 MRPL15

Gene set: LJP005 HA1E 24H-radicicol-10
